# CPC006 A375 6H-auranofin-10.0

Organism: Homo sapiens
Source: Enrichr library LINCS L1000 Chem Pert
Set type: genes differentially expressed after treatment with a drug or compound
Resource: https://clue.io/

Up-regulated or higher (39):
- ABI2 (abl interactor 2)
- APBA1 (amyloid beta precursor protein binding family A member 1)
- C11orf71 (chromosome 11 open reading frame 71)
- CCDC59 (coiled-coil domain containing 59)
- CD44 (CD44 molecule (IN blood group))
- CDH3 (cadherin 3)
- CEP104 (centrosomal protein 104)
- DECR2 (2,4-dienoyl-CoA reductase 2)
- DNMT1 (DNA methyltransferase 1)
- EPOR (erythropoietin receptor)
- ERG (ETS transcription factor ERG)
- FOXC2 (forkhead box C2)
- HNF4G (hepatocyte nuclear factor 4 gamma)
- HSP90B1 (heat shock protein 90 beta family member 1)
- HSPA1L (heat shock protein family A (Hsp70) member 1 like)
- HSPH1 (heat shock protein family H (Hsp110) member 1)
- IGHM (immunoglobulin heavy constant mu)
- ITPR1 (inositol 1,4,5-trisphosphate receptor type 1)
- IVD (isovaleryl-CoA dehydrogenase)
- LAP3 (leucine aminopeptidase 3)
- MAIP1 (matrix AAA peptidase interacting protein 1)
- MELK (maternal embryonic leucine zipper kinase)
- MLEC (malectin)
- MPP3 (MAGUK p55 scaffold protein 3)
- NPRL3 (NPR3 like, GATOR1 complex subunit)
- PAX8 (paired box 8)
- PHGDH (phosphoglycerate dehydrogenase)
- PIH1D1 (PIH1 domain containing 1)
- PRCP (prolylcarboxypeptidase)
- RELB (RELB proto-oncogene, NF-kB subunit)
- SLC27A3 (solute carrier family 27 member 3)
- SOS2 (SOS Ras/Rho guanine nucleotide exchange factor 2)
- TAF1A (TATA-box binding protein associated factor, RNA polymerase I subunit A)
- TBC1D1 (TBC1 domain family member 1)
- TGFB2 (transforming growth factor beta 2)
- UBQLN2 (ubiquilin 2)
- WASHC3 (WASH complex subunit 3)
- WSB1 (WD repeat and SOCS box containing 1)
- ZNF512B (zinc finger protein 512B)

Down-regulated or lower (19):
- BTG3 (BTG anti-proliferation factor 3)
- CACNB1 (calcium voltage-gated channel auxiliary subunit beta 1)
- CALM1 (calmodulin 1)
- CCDC33 (coiled-coil domain containing 33)
- CENPS (centromere protein S)
- CHN2 (chimerin 2)
- CNOT4 (CCR4-NOT transcription complex subunit 4)
- COG2 (component of oligomeric golgi complex 2)
- COPB2 (coat protein complex I subunit beta 2)
- CSTF1 (cleavage stimulation factor subunit 1)
- DEPDC5 (DEP domain containing 5, GATOR1 subcomplex subunit)
- DUSP3 (dual specificity phosphatase 3)
- EHBP1 (EH domain binding protein 1)
- HESX1 (HESX homeobox 1)
- KAT6A (lysine acetyltransferase 6A)
- PPP1R17 (protein phosphatase 1 regulatory subunit 17)
- STAT5B (signal transducer and activator of transcription 5B)
- TMEM230 (transmembrane protein 230)
- WASHC5 (WASH complex subunit 5)
